Organism: Homo sapiens
Source: Enrichr library LINCS L1000 Chem Pert Consensus Sigs
Set type: genes differentially expressed after treatment with a drug or compound
Resource: https://maayanlab.cloud/sigcom-lincs/#/Download

Up-regulated or higher (241):
A1CF, A2M, ABCC5, ACTC1, ACTG2, ADAM9, ADH5, AFG2B, AFP, AGL, AGT, AHSG, AIMP2, AK4, AKAP12, ALCAM, ANPEP, APOA1, APOA2, APOC3, AQP3, ATG5, ATP5PD, AURKA, BAG2,
BAG3, BAMBI, BCCIP, BID, BIK, BIN1, C1QB, C3, CASP10, CAST, CCL4, CCL5, CCL8, CCR5, CD163, CD8A, CDC42, CFB, CIB1, CLEC5A, CLGN, CLIC1, CLU, COG7, COL4A5,
COMMD3, COX7B, COXFA4, CPA3, CPE, CRISP3, CRK, CRYM, CST7, CTNNAL1, CTSW, CTTN, CXCL10, CXCL8, CYCS, DAXX, DEFB1, DENND1A, DKK1, DLK1, DMBT1, E2F2, EBAG9, EIF4A3, EIF5B,
ELL2, EPHA4, EPHB2, ERAP2, EREG, EVI2A, F13A1, F3, FABP4, FAM171A1, FCER1G, FCGBP, FERMT2, FGF13, FOSL1, FRZB, GABRE, GATA2, GBP1, GBP2, GEMIN6, GIMAP6, GLIPR1, GMPR, GNA11,
GPRC5B, GRB7, GSTA1, GYG1, GZMA, GZMB, GZMK, HIC2, HLTF, HNMT, HOMER1, HSPD1, HSPH1, IDE, IDO1, IFNG, IL6ST, IL7R, IPO13, ISG15, ITGA6, ITGAE, JPT1, KIF20A, KRAS,
KRT17, KYNU, LAPTM4B, LCN2, LMO4, LPAR6, LYZ, MAL, MALL, MAN1C1, MAP4K4, MAPKAPK5, MB, MMD, MMP10, MMP12, MRPS16, MRPS7, MRTO4, MYCN, NDUFAB1, NDUFS4, NELL2, NEU1, NFKB1,
NHERF1, NKG7, NKX3-1, NLRP2, NPM3, NPTXR, NR3C1, NT5E, ODC1, ORM1, OSMR, PAICS, PAK1IP1, PBX1, PCSK6, PDE8B, PER3, PEX11A, PFKP, PHACTR4, PHLDA1, PI3, PIR, PLA2G2A, PLAU,
PLK1, PNMA1, PNO1, PPP2CB, PPP3CA, PRKAR2A, PRKCH, PRSS21, PSRC1, PSTPIP2, RAI14, RARRES1, RBP1, RBPMS, RGCC, RNASE1, RPA3, RPP38, RRS1, S100A6, S100A8, S100A9, SAT1, SCARA3, SDC2,
SERPINI1, SLA, SLC1A3, SLC22A4, SLC29A3, SLC39A8, SLIRP, SLN, SLPI, SMYD2, SOX9, SPARCL1, SPP1, STC1, STEAP1, STOM, TARP, TATDN2, TF, TFPI, TGFBR2, THBS1, TNF, TNFSF10, TOX3,
TPSAB1, TPSB2, TRAPPC2L, TRIB2, TRIM24, TUBB2A, TUBB6, UQCRQ, USP46, UTP14A, VSIG4, VWF, WWC1, XCL1, ZC3H12A, ZNF593

Down-regulated or lower (248):
ADA, GULP1, ACADVL, ANO3, MEOX2, PCLAF, WEE1, DENND3, LAMP5, MAP3K7CL, MAGED1, INHBA, SEMA5A, NOP53, TRIM2, SLC1A1, TSPAN13, TNFRSF1A, FOXJ3, NEK7, ATP6V1A, PXDN, PDCD4, NOTCH2, MBNL2,
EHD3, PPFIBP2, HILPDA, DKK3, TLE4, PTPRE, BCAP31, CD55, SYBU, CASD1, HMG20B, CALR, TMEM255A, TRIB3, CD81, ALDH2, CEACAM7, NDRG4, TMX4, FNBP1, ABCA8, THBS2, PCP4, RMND5A, PNMA2,
LPIN1, INPP5F, SV2C, TNFRSF10B, CTH, SDCBP, CA12, SFTPA2, EIF5A, MIA, ZNF83, STAT6, TYK2, SLIT2, WASL, CCN3, RUFY2, SLC25A14, WDR45, CHGB, FZD2, MFAP5, NOTCH2NLA, RGS5, TRIM22,
RGL2, CCL21, ZBED5, ASPN, NPTX2, STUB1, HAPLN1, CSRP2, HSD17B12, HEY1, POSTN, SLC25A6, AMIGO2, CDH2, FANCL, ELOVL4, PLCB4, IGSF3, KDM5D, PRKCZ, LSAMP, APLP2, LUM, FADS2, GSTA4,
INSR, ZNF117, HECA, HSPA1A, POU2AF1, GPR137B, GPNMB, LAT2, CEP57, KRT18, CEMIP, TMEM165, BMP2, WDR26, FXYD3, EAPP, ALG13, SPARC, PDLIM2, RGS4, SLCO4A1, FAR2, EXPH5, GOLPH3L, OPN3,
EIF1AY, FLRT3, TAC1, BLNK, RBCK1, TMEM176B, PLCH1, BEX1, MATN2, FRY, MYH10, GAMT, ORC1, CD200, QPCT, PSIP1, ABCA6, NBEAL2, APMAP, P2RY14, ZBTB20, PKD2, ZSCAN18, PNRC1, BACH1,
LRRC49, NFATC4, TUBB2B, DLD, KDM3A, EDN3, MOXD1, S100PBP, CXCL14, GNAS, AICDA, ZDHHC17, HOXB6, TUBA1A, PERP, SIDT2, KCNN2, PBX3, HPGD, SWAP70, LMCD1, LPXN, DDX3Y, SCG2, COL4A3,
RECQL, PON3, SCG5, SLC35G2, UBE2A, MSL1, CDK19, CCL19, PFKM, CD58, DNAJB6, HES1, PLPP2, LGALS3BP, DSP, RPS4Y1, NR2F6, NVL, HERPUD1, ABHD4, PSAP, DNAJC10, COL9A2, ADGRF5, WDR13,
TAGLN2, CD99, RGS7, RETREG1, AKR7A2, PDIA6, ST6GALNAC2, IMPA2, FBXO28, SCAF4, GOLGB1, RARRES2, GAS7, BMP7, USP3, JADE3, SFTPB, CREB1, MACF1, SRSF5, RND3, GABBR1, ZFAND5, HBP1, CCNG2,
GSPT2, SCNN1A, RHBDF1, ME1, RAB11FIP1, VAMP1, SCGB2A1, PIEZO2, SRD5A1, DEGS1, NIT1, TRAF3IP2, TOX, EXT1, FMOD, BGN, NUSAP1, MIS18BP1, CALCA, PNMA8A, TLR4, OBSL1, SORBS3

Gene set: Mericitabine
